Organism: Homo sapiens
Source: Enrichr library LINCS L1000 Chem Pert
Set type: genes differentially expressed after treatment with a drug or compound
Resource: https://clue.io/

Up-regulated or higher (109):
ABCG1, ABHD11, AKAP13, AKR1C1, AKR1C2, AKR1C3, ALOX5, ATP5IF1, BAMBI, BBLN, CACNA2D2, CADM1, CAP1, CARMIL1, CD55, CDH1, CGA, CHI3L1, CHI3L2, CREG1, CXADR, CYBA, DAG1, DNAJC12, DUOX2,
DUSP6, EEF1A2, EGR1, ENPP4, EPAS1, ETV5, EZR, FABP4, FAM117A, FCGBP, FGFR2, FKBP1B, FYN, G6PD, GATA3, H1-2, H2AC6, H2BC12, H2BC12L, H2BC5, HDAC1, HEBP1, HERC1, HIP1R, HOOK2,
ID1, ID2, ITGA6, ITPRID2, JADE2, JAK1, KIF2C, MAN1A1, MAN1C1, MAP7, MCOLN1, MEF2C, MT1X, MUC2, MYO6, NDRG1, NEBL, NELL2, NPTX2, NR4A2, NTS, PAPSS2, PCDH17, PCSK1, PIAS1,
PIK3R3, POR, PRKAR2B, PTGS1, PXDN, RAB31, RGS10, RGS2, RPS6KA1, RSRP1, SAT1, SCGB2A1, SEPTIN6, SERINC5, SERPINE2, SGPP1, SHTN1, SLC12A2, SLC46A3, SLPI, SSBP2, STXBP1, TENT5A, TFAP2A, TIGAR,
TMT1A, TPD52, TPD52L1, TRIM24, TSPAN13, UBE2S, VAMP1, VNN1, ZNF331

Down-regulated or lower (136):
- TGM2 (transglutaminase 2)
- IL7R (interleukin 7 receptor)
- NFIB (nuclear factor I B)
- XBP1 (X-box binding protein 1)
- FABP7 (fatty acid binding protein 7)
- ADGRG1 (adhesion G protein-coupled receptor G1)
- ACTL6A (actin like 6A)
- DUT (deoxyuridine triphosphatase)
- UAP1 (UDP-N-acetylglucosamine pyrophosphorylase 1)
- CALD1 (caldesmon 1)
- CXCL10 (C-X-C motif chemokine ligand 10)
- KRT17 (keratin 17)
- DMD (dystrophin)
- TM4SF1 (transmembrane 4 L six family member 1)
- GGH (gamma-glutamyl hydrolase)
- GULP1 (GULP PTB domain containing engulfment adaptor 1)
- TYMS (thymidylate synthetase)
- PKIG (cAMP-dependent protein kinase inhibitor gamma)
- AK4 (adenylate kinase 4)
- IFRD2 (interferon related developmental regulator 2)
- MTHFD1 (methylenetetrahydrofolate dehydrogenase, cyclohydrolase and formyltetrahydrofolate synthetase 1)
- NBN (nibrin)
- AKT3 (AKT serine/threonine kinase 3)
- TFPI2 (tissue factor pathway inhibitor 2)
- HOPX (HOP homeobox)
- TYRP1 (tyrosinase related protein 1)
- CAPN2 (calpain 2)
- CFLAR (CASP8 and FADD like apoptosis regulator)
- TSPAN8 (tetraspanin 8)
- LRIG1 (leucine rich repeats and immunoglobulin like domains 1)
- MCM5 (minichromosome maintenance complex component 5)
- MAPK13 (mitogen-activated protein kinase 13)
- MLLT11 (MLLT11 transcription factor 7 cofactor)
- SLC27A2 (solute carrier family 27 member 2)
- PDE10A (phosphodiesterase 10A)
- HMGCS2 (3-hydroxy-3-methylglutaryl-CoA synthase 2)
- SORBS3 (sorbin and SH3 domain containing 3)
- PSMB8 (proteasome 20S subunit beta 8)
- MCM2 (minichromosome maintenance complex component 2)
- NUPR1 (nuclear protein 1, transcriptional regulator)
- TNFRSF11B (TNF receptor superfamily member 11b)
- S100A2 (S100 calcium binding protein A2)
- ACADM (acyl-CoA dehydrogenase medium chain)
- ATP13A3 (ATPase 13A3)
- ANPEP (alanyl aminopeptidase, membrane)
- PCLAF (PCNA clamp associated factor)
- RFC4 (replication factor C subunit 4)
- SIAH2 (siah E3 ubiquitin protein ligase 2)
- KDELR3 (KDEL endoplasmic reticulum protein retention receptor 3)
- BAD (BCL2 associated agonist of cell death)
- APOD (apolipoprotein D)
- HDGF (heparin binding growth factor)
- GREM1 (gremlin 1, DAN family BMP antagonist)
- RASGRP1 (RAS guanyl releasing protein 1)
- ACAT2 (acetyl-CoA acetyltransferase 2)
- NETO2 (neuropilin and tolloid like 2)
- RGS5 (regulator of G protein signaling 5)
- FOLH1 (folate hydrolase 1)
- PDZK1 (PDZ domain containing 1)
- RGS4 (regulator of G protein signaling 4)
- CX3CL1 (C-X3-C motif chemokine ligand 1)
- BBOX1 (gamma-butyrobetaine hydroxylase 1)
- USP1 (ubiquitin specific peptidase 1)
- YWHAE (tyrosine 3-monooxygenase/tryptophan 5-monooxygenase activation protein epsilon)
- EMP3 (epithelial membrane protein 3 (MAM blood group))
- NFKBIA (NFKB inhibitor alpha)
- VDR (vitamin D receptor)
- MBNL1 (muscleblind like splicing regulator 1)
- TFPI (tissue factor pathway inhibitor)
- CDH2 (cadherin 2)
- CRIM1 (cysteine rich transmembrane BMP regulator 1)
- PHGDH (phosphoglycerate dehydrogenase)
- FXYD2 (FXYD domain containing ion transport regulator 2)
- PLAT (plasminogen activator, tissue type)
- RIN2 (Ras and Rab interactor 2)
- NREP (neuronal regeneration related protein)
- PPIF (peptidylprolyl isomerase F)
- IL32 (interleukin 32)
- CA12 (carbonic anhydrase 12)
- XIST (X inactive specific transcript)
- PTX3 (pentraxin 3)
- ICAM1 (intercellular adhesion molecule 1)
- VCAM1 (vascular cell adhesion molecule 1)
- DPYSL3 (dihydropyrimidinase like 3)
- SULF1 (sulfatase 1)
- CXCL9 (C-X-C motif chemokine ligand 9)
- TARP (TCR gamma alternate reading frame protein)
- MCM6 (minichromosome maintenance complex component 6)
- LMNB1 (lamin B1)
- TNFAIP2 (TNF alpha induced protein 2)
- ALDH3A1 (aldehyde dehydrogenase 3 family member A1)
- IGFBP3 (insulin like growth factor binding protein 3)
- TBL1XR1 (TBL1X/Y related 1)
- MCM3 (minichromosome maintenance complex component 3)
- KRT14 (keratin 14)
- MYC (MYC proto-oncogene, bHLH transcription factor)
- CLDN8 (claudin 8)
- TPM1 (tropomyosin 1)
- LOX (lysyl oxidase)
- LDLR (low density lipoprotein receptor)
- PNMA2 (PNMA family member 2)
- SLC3A1 (solute carrier family 3 member 1)
- P3H2 (prolyl 3-hydroxylase 2)
- AOC1 (amine oxidase copper containing 1)
- CXCL11 (C-X-C motif chemokine ligand 11)
- RCN1 (reticulocalbin 1)
- CNN1 (calponin 1)
- NME4 (NME/NM23 nucleoside diphosphate kinase 4)
- MARCKS (myristoylated alanine rich protein kinase C substrate)
- EGF (epidermal growth factor)
- EDN1 (endothelin 1)
- TGFB1I1 (transforming growth factor beta 1 induced transcript 1)
- PDLIM2 (PDZ and LIM domain 2)
- GNG11 (G protein subunit gamma 11)
- PRSS23 (serine protease 23)
- GBP1 (guanylate binding protein 1)
- MSH6 (mutS homolog 6)
- SERPINB2 (serpin family B member 2)
- CCL8 (C-C motif chemokine ligand 8)
- CALB1 (calbindin 1)
- APOBEC3B (apolipoprotein B mRNA editing enzyme catalytic subunit 3B)
- CCL2 (C-C motif chemokine ligand 2)
- MTHFD2 (methylenetetrahydrofolate dehydrogenase (NADP+ dependent) 2, methenyltetrahydrofolate cyclohydrolase)
- DEFB1 (defensin beta 1)
- SFN (stratifin)
- SLC25A37 (solute carrier family 25 member 37)
- ATF1 (activating transcription factor 1)
- BHMT (betaine--homocysteine S-methyltransferase)
- MAFB (MAF bZIP transcription factor B)
- SFRP1 (secreted frizzled related protein 1)
- IGFBP5 (insulin like growth factor binding protein 5)
- GBP2 (guanylate binding protein 2)
- POLE2 (DNA polymerase epsilon 2, accessory subunit)
- MOK (MOK protein kinase)
- NIBAN1 (niban apoptosis regulator 1)
- PYCR1 (pyrroline-5-carboxylate reductase 1)

Gene set: LJP006 HA1E 24H-BI-2536-1.11
